CPC020 A375 6H-BRD-K88868628-10.0
Homo sapiens, Enrichr library LINCS L1000 Chem Pert

Set type: genes differentially expressed after treatment with a drug or compound
Resource: https://clue.io/

Up-regulated or higher (20):
- ANKRD12 (ankyrin repeat domain 12)
- CLN3 (CLN3 lysosomal/endosomal transmembrane protein, battenin)
- ATXN10 (ataxin 10)
- AFF1 (ALF transcription elongation factor 1)
- DHX9 (DExH-box helicase 9)
- CCND2 (cyclin D2)
- NR0B2 (nuclear receptor subfamily 0 group B member 2)
- EP300 (EP300 lysine acetyltransferase)
- AAGAB (alpha and gamma adaptin binding protein)
- FBXW10B (F-box and WD repeat domain containing 10B)
- CD81 (CD81 molecule)
- PPFIBP2 (PPFIB scaffold protein 2)
- CAPRIN1 (cell cycle associated protein 1)
- PTK2B (protein tyrosine kinase 2 beta)
- PPIA (peptidylprolyl isomerase A)
- XK (X-linked Kx blood group antigen, Kell and VPS13A binding protein)
- CEP97 (centrosomal protein 97)
- NR0B1 (nuclear receptor subfamily 0 group B member 1)
- SYNGR3 (synaptogyrin 3)
- HUS1 (HUS1 checkpoint clamp component)

Down-regulated or lower (9):
MELK, ASAP3, ABHD2, ADCK2, RUVBL1, EML3, ZNF586, GRIN1, TPD52L2
